Genes Changed In HD Fibroblasts Treated With ZFP-C Vs Control GSE127820
Homo sapiens, Enrichr library HDSigDB Human 2021

Study: GSE127820
Set type: gene signatures collected for Huntington's disease research
Resource: https://www.hdinhd.org/

Genes (1816):
AAGAB, ABCE1, ABHD10, ABHD16A, ABHD17A, ABHD17C, ABHD2, ABI1, ABR, ABRAXAS2, ACAA1, ACBD5, ACKR3, ACO1, ACOT4, ACOT8, ACP2, ACSL1, ACSL3, ACTC1, ACTR2, ACTR3, ACVRL1, ADA, ADAM10,
ADAM12, ADAM17, ADAM19, ADAM21, ADAMTS4, ADCY7, ADD3, ADK, ADM2, ADORA2B, ADPRS, ADRA2A, ADRM1, AFF2, AGA, AGFG2, AGO1, AGPAT5, AHCYL1, AHCYL2, AHNAK2, AIDA, AIFM2, AK1, AK4,
AK4P3, AKAP7, ALDH1A3, ALDH3A2, ALDOC, ALG14, ALG2, ALS2, AMACR, AMD1, AMDHD2, AMN1, AMOT, AMOTL1, AMPD2, ANAPC13, ANAPC5, ANGPT1, ANGPTL1, ANKDD1A, ANKMY2, ANKRD11, ANKRD13A, ANKRD28, ANO3,
ANTXR1, ANXA10, ANXA2R, ANXA4, AP3D1, AP5S1, APBA3, APOBEC3B, APOBEC3D, APOBEC3F, APOBEC3G, APOBEC3H, APOC3, APOL1, APOL2, APOL3, APOL4, APOL6, APPBP2, AQP1, ARCN1, ARF1, ARF5, ARF6, ARHGAP18,
ARHGAP22, ARHGAP27, ARHGEF12, ARHGEF28, ARID1B, ARID4B, ARIH2, ARL4C, ARMCX1, ARMCX6, ARPC2, ARPC5L, ARPP19, ARRDC3, ARSB, ARSK, ARV1, ASAH1, ASAP3, ASB13, ASB7, ASCC1, ASCC3, ASPH, ASPHD2,
ATAD1, ATAD3A, ATAD3B, ATAD3C, ATF4, ATG101, ATG4A, ATG4C, ATG9A, ATP10D, ATP11B, ATP13A2, ATP1A2, ATP2A2, ATP2B1, ATP2B4, ATP5F1B, ATP6AP1L, ATP6V0A2, ATP6V1A, ATP6V1C1, ATP6V1D, ATPSCKMT, ATRN, ATXN1,
ATXN2, ATXN7, AURKA, AZI2, B2M, B3GALT4, B3GLCT, BAALC, BABAM2, BACE1, BASP1, BATF2, BBC3, BBOF1, BBX, BCAT1, BCCIP, BCL2L13, BCL6, BCL7B, BDNF, BICD2, BIVM, BLOC1S5, BLZF1,
BMF, BMP2, BMP8A, BMP8B, BNIP3, BNIP3L, BOLA1, BORCS7, BPGM, BPNT2, BRAF, BRAP, BRI3BP, BST2, BTBD3, BTBD6, BTF3L4, BTG1, BZW2, C1GALT1C1, C1R, C1RL, C2CD2, CABLES1, CACHD1,
CACNA1A, CALCOCO2, CALM1, CALML4, CAMK2D, CAMK2G, CAMK2N1, CAP1, CAPN2, CASP1, CASP7, CASP8, CAST, CAV1, CAVIN1, CAVIN4, CBLN4, CBR4, CBX2, CBX3, CBX6, CCDC14, CCDC150, CCDC22, CCDC50,
CCDC85A, CCDC90B, CCL2, CCL7, CCM2, CCN2, CCNG2, CCNI, CCNY, CCRL2, CCT4, CD109, CD14, CD40, CD46, CD7, CDC26, CDC42EP3, CDCA4, CDH11, CDH13, CDIP1, CDK14, CDK5RAP2, CDK6,
CDKN1A, CDR2, CDR2L, CDYL, CEACAM1, CEACAM21, CEACAM5, CEACAM6, CEACAM7, CEBPB, CEMIP2, CEP131, CEP290, CEP57L1, CEP97, CERS2, CES2, CFAP298, CFB, CFL2, CFLAR, CHCHD4, CHCHD6, CHMP2B, CHN1,
CHPF2, CHRAC1, CHST2, CHSY1, CITED4, CIZ1, CKB, CLCF1, CLDN12, CLDN23, CLDND1, CLINT1, CLN5, CLPB, CLPP, CLSTN3, CLTC, CLU, CMKLR1, CMPK2, CMTM6, CNEP1R1, CNKSR2, CNN3, CNOT6L,
CNOT7, CNOT8, CNOT9, CNP, CNPY3, CNPY4, COG2, COG5, COL10A1, COL4A1, COL5A3, COL6A3, COL7A1, COMMD7, COMTD1, COPG1, COPRS, COQ10A, CORO2B, COX15, CPED1, CPT2, CREB3, CREB5, CREBRF,
CREBZF, CRIPT, CRTAP, CRY2, CRYAB, CSNK1G3, CSNK2B, CSRP3, CTBP2, CTBS, CTHRC1, CTNNA1, CTNNAL1, CTNNBIP1, CTNNBL1, CTPS1, CTSA, CTSG, CTSS, CTXN3, CUL3, CUL4B, CXCL1, CXCL10, CXCL11,
CXCL14, CXCL16, CXCL2, CXCL3, CXCL5, CXCL6, CXXC5, CYB561D2, CYB5D2, CYC1, CYP24A1, CYP2C18, CYP2C19, CYP2C9, CYRIB, DACT3, DAGLB, DAPK2, DARS1, DAXX, DAZAP1, DCBLD2, DCUN1D1, DCUN1D2, DCUN1D4,
DDB1, DDIT4, DDIT4L, DDX39A, DDX54, DDX59, DDX60, DEDD, DELE1, DENND5B, DFFA, DFFB, DGCR6, DGCR6L, DGCR8, DGLUCY, DHCR24, DHPS, DHRS7, DHX40, DHX58, DIAPH1, DIMT1, DIP2C, DISP2,
DLG2, DLGAP1, DMAC1, DNAAF5, DNAH11, DNAJA2, DNAJB4, DNAJB9, DNAJC10, DNAJC14, DNAJC17, DNAJC5, DNAJC9, DNER, DNMT1, DNTTIP1, DOCK4, DOCK5, DOLPP1, DPF1, DPP4, DPYD, DPYSL2, DPYSL3, DSEL,
DUSP1, DUSP10, DUSP18, DVL1, DVL1P1, DYM, DYNC1I2, DYNLT1, DYNLT5, DYRK2, DZIP3, E2F7, EBP, ECE2, ECPAS, ECSCR, EDC4, EDEM1, EDN1, EFEMP1, EFHD2, EFNB1, EFNB2, EFTUD2, EGR1,
EGR3, EHD3, EHHADH, EI24, EIF1, EIF2AK2, EIF2AK3, EIF3I, EIF4E2, EIF4G2, EIF5, EIF5B, ELAVL1, ELF2, ELK1, ELOVL5, EMC10, EMCN, EMILIN1, EMILIN3, EMP1, ENC1, ENKD1, ENPP1, ENPP2,
ENTPD4, EPDR1, EPGN, EPHA4, EPHB2, EPM2AIP1, EPN1, EPRS1, ERAL1, ERBIN, ERCC1, ERG, ERICH1, ERICH2, ERP29, ETV1, ETV2, EWSR1, EXD2, EXOSC4, EXT1, EXTL3, FAAP100, FAAP20, FAM110B,
FAM124A, FAM162A, FAM171A1, FAM171B, FAM174C, FAM180A, FAM20C, FAM234B, FAM50B, FAM76A, FARP1, FASTKD1, FAXDC2, FBLIM1, FBXO47, FBXO6, FBXO9, FBXW5, FCHO2, FCHSD1, FCHSD2, FDPS, FDX1, FEM1C, FEN1,
FEZ2, FGD6, FGF5, FGFBP3, FGFR1, FHIT, FHL2, FILIP1L, FIS1, FKBP11, FKBP14, FKBP1B, FKBP4, FKBPL, FLNC, FLT3LG, FMR1, FN1, FNDC3B, FNDC4, FOXF1, FOXO3, FOXQ1, FRMD4A, FST,
FTSJ1, FURIN, FUS, FUT8, FZD4, FZD7, GABARAPL1, GABARAPL3, GABBR2, GABPA, GADD45A, GADD45B, GAK, GAL3ST4, GALNT15, GALNT5, GAS6, GATA6, GATAD2A, GBP1, GBP2, GBP3, GBP5, GCA, GCH1,
GCLC, GDAP2, GDF15, GDF6, GDPD5, GEMIN5, GEMIN8, GFPT2, GHDC, GINS3, GIT2, GJC1, GLB1, GLIPR1, GLIS2, GLRX, GLS, GLUD1, GLUD2, GMEB1, GMPPB, GMPR2, GNAI1, GNAI2, GNB4,
GNB5, GNPNAT1, GOLGA3, GORASP2, GPBP1, GPBP1L1, GPC1, GPC4, GPCPD1, GPM6A, GPN1, GPR137C, GPR153, GPR176, GPRC5A, GPSM2, GREM2, GRK5, GRK6, GRSF1, GRTP1, GSE1, GSPT1, GSR, GSTA1,
GSTA2, GSTA3, GSTA5, GTF2H1, GTF2IRD2, GTF2IRD2B, GTF3A, GTF3C1, GTPBP4, GTPBP8, GUCY1B1, GULP1, H1-10, H2AC18, H2AC19, H3-3A, H3-5, H6PD, HAPLN1, HARS1, HAS2, HBP1, HCFC1, HCFC1R1, HDAC2,
HDAC6, HDGFL3, HDLBP, HDX, HEBP1, HECW2, HEPH, HERC2, HERPUD2, HES1, HEXA, HEXIM2, HGF, HIGD2A, HIGD2B, HIVEP3, HK2, HMG20B, HMGA2, HMGB1, HMGCR, HMGN5, HMGXB3, HMOX1, HNRNPAB,
HNRNPD, HNRNPR, HNRNPUL1, HOMER2, HOMER3, HOOK3, HOXB2, HPCAL1, HRCT1, HRH1, HRH2, HS2ST1, HS3ST3A1, HS3ST3B1, HS6ST1, HSD17B10, HSDL2, HSP90AA1, HSP90AA4P, HSP90AB1, HSP90AB3P, HSPA1A, HSPA1B, HSPA5, HSPB2,
HSPB8, HSPH1, HTR2A, HTRA1, HTRA2, HTT, HYOU1, ICAM1, ID1, ID3, ID4, IDE, IDH1, IDH3A, IDO1, IER5L, IFI30, IFI35, IFIH1, IFIT2, IFITM1, IFITM2, IFITM3, IFNA1, IFNA10,
IFNA13, IFNA14, IFNA16, IFNA17, IFNA2, IFNA21, IFNA4, IFNA5, IFNA6, IFNA7, IFNA8, IFNAR2, IFNB1, IFRD1, IFT70A, IFT70B, IL11, IL15RA, IL18BP, IL18R1, IL1R1, IL20RB, IL22RA1, IL27RA, IL33,
IL33R, ILF2, IMMT, IMPDH1, INA, INPP4B, INPP5A, INTS10, INTS7, INTS9, IPO7, IPO9, IQCB1, IRAK3, IRF1, IRF2, IRF2BP2, IRF2BPL, IRF9, IRGQ, IRS1, ISCA1, ISG20, ITFG2, ITGA3,
ITGA5, ITGA6, ITGB7, ITM2A, ITM2B, JADE2, JAG1, JAGN1, JAK2, JDP2, JMJD6, JOSD1, KANK1, KAT2B, KATNAL1, KBTBD2, KBTBD7, KBTBD8, KCMF1, KCNJ12, KCNJ15, KCNJ18, KCNK1, KCNK6, KCTD12,
KDELR2, KDM1A, KDM3A, KHDRBS1, KHDRBS3, KIAA0232, KIAA0408, KIAA1191, KIAA1549, KIF13A, KIF1B, KIF26B, KIF3B, KIF3C, KIF7, KLF10, KLF11, KLF16, KLF3, KLF4, KLF6, KLHL42, KPNA4, KRT16, KRT33A,
KRTAP1-1, KRTAP1-3, KRTAP1-4, KRTAP1-5, KRTAP2-1, KRTAP2-2, KRTAP2-3, KRTAP2-4, KRTCAP2, KTN1, KXD1, L3MBTL2, LACC1, LAMP1, LAMP2, LANCL2, LAPTM5, LARGE1, LARP4, LASP1, LAYN, LBR, LEPROTL1, LETM2, LFNG,
LGALS3BP, LGALS8, LGALS9, LGALS9B, LGALS9C, LHFPL2, LIFR, LIMCH1, LIMK2, LIN54, LIN7B, LIPA, LMAN2L, LMCD1, LMO2, LONP1, LOX, LOXL4, LPGAT1, LPXN, LRFN4, LRFN5, LRP11, LRP8, LRPPRC,
LRRC32, LRRC55, LRRC59, LRRC75B, LRRC8A, LRRFIP2, LSAMP, LTB4R, LTBP3, LY6G5B, LY6K, LY96, LYPD6B, LZTR1, MAB21L1, MACROH2A1, MAGED1, MAGI1, MAGI3, MAK16, MAMLD1, MAN1A2, MAN2A1, MANF, MAP1A,
MAP1B, MAP2, MAP2K4, MAP3K20, MAP3K7CL, MAP4K4, MAPK1, MAPK9, MAPKAP1, MAPKAPK3, MAPKBP1, MAPRE1, MARCHF4, MAT2A, MAX, MAZ, MBD3, MBD5, MBNL1, MBOAT7, MCHR1, MCMBP, MCUB, MDN1, MED27,
METTL27, METTL9, MFAP3L, MFSD1, MFSD2A, MGLL, MICA, MICAL2, MICALL1, MICB, MICOS13, MKKS, MLEC, MLLT11, MLLT3, MMP16, MNDA, MOK, MORF4L2, MOV10, MOXD1, MPDU1, MPRIP, MR1, MREG,
MRPL24, MRPL3, MRPL33, MRPL34, MRPL35, MRPL42, MRPL54, MRPS16, MRPS24, MRPS28, MT-ND1, MTCL2, MTMR11, MTRF1, MTRF1L, MUTYH, MVB12A, MX1, MX2, MXD3, MXI1, MXRA7, MYADM, MYB, MYD88,
MYH9, MYL6B, MYO5A, MYO6, MZF1, NAA38, NAAA, NAP1L1, NAP1L3, NAV3, NBEA, NCKAP5, NCOA3, NCOA5, NCOA7, NDC1, NDRG1, NDRG3, NDST1, NDUFA3, NECTIN1, NEDD4L, NEGR1, NEIL1, NEK6,
NELFCD, NES, NETO2, NEURL2, NF2, NFATC2, NFATC2IP, NFE2L2, NHSL3, NIBAN2, NIPAL2, NIPSNAP1, NIPSNAP3A, NIPSNAP3B, NISCH, NKX3-1, NLRP1, NMI, NOD2, NOL10, NOL4L, NOP56, NOS1, NOTCH2, NOTCH3,
NPAS2, NPC2, NPHP4, NPL, NPM1, NPR3, NQO1, NR2F2, NR4A1, NRDE2, NREP, NRN1, NRP1, NRP2, NRSN2, NSF, NSFL1C, NSMAF, NSUN2, NT5C2, NT5C3A, NT5DC3, NTHL1, NUB1, NUCLEOLIN,
NUDC, NUDCD1, NUDCD3, NUDT4, NUMBL, NUP160, NUP188, NUPR1, NXN, OGFOD1, OGFR, OGT, OLA1, OPHN1, OR2L13, OR5D18, ORAI2, ORC4, OSBPL11, OSBPL1A, OSBPL3, OSBPL8, OSR2, OTUD3, P2RX5,
P3H1, P3H2, P4HA3, PABPC4, PACSIN3, PAFAH2, PALLD, PAMR1, PAPOLA, PAPPA, PAPSS2, PAQR5, PAQR7, PARP3, PARP4, PARP9, PARVB, PAX9, PBX3, PCBP2, PCDH19, PCDH7, PCDHA1, PCGF5, PCK2,
PCMTD1, PCOLCE2, PCSK1, PCSK9, PCYOX1, PCYT1A, PDCD1LG2, PDCD4, PDE4B, PDE4DIP, PDE5A, PDE7B, PDGFD, PDIA4, PDK1, PDLIM4, PDPN, PDS5B, PDXP, PDZRN3, PEAK1, PEDS1, PEDS1-UBE2V1, PEMT, PENK,
PER2, PEX19, PFAS, PFN2, PGD, PGF, PGK1, PGM3, PGP, PGRMC1, PHACTR2, PHF11, PHF20L1, PHF21A, PHF23, PHKG2, PHLDA1, PHLDA2, PHLDB2, PI16, PI4K2B, PI4KA, PIGF, PIK3C2A, PIK3CD,
PIK3IP1, PIM1, PIP4K2A, PIP4P2, PITHD1, PITPNA, PITPNM3, PITRM1, PITX2, PKIG, PLA2G1B, PLA2R1, PLAUR, PLBD1, PLCXD1, PLEKHF1, PLOD3, PLPP1, PLPP5, PLS3, PLSCR1, PLSCR4, PLTP, PLXNA4, PLXNB2,
PMAIP1, PMEPA1, PMP22, PNISR, PNP, PNPLA6, PNPT1, PODNL1, PODXL, POFUT1, POGLUT2, POLK, POLM, POLR2C, POLR3H, POM121, POM121B, POM121C, PORCN, POSTN, PPARA, PPARD, PPIG, PPM1A, PPM1G,
PPM1N, PPP1CA, PPP1CC, PPP1R13L, PPP1R14C, PPP1R15A, PPP1R1C, PPP1R21, PPP1R3C, PPP2R2A, PPP3CA, PPP3CB, PPP4C, PPP6R2, PPP6R3, PPT1, PRAF2, PRDM10, PRDM8, PRDX6, PREPL, PREX1, PRICKLE1, PRKAB1, PRKACB,
PRKAR1A, PRMT6, PRMT7, PROCR, PROK2, PRORP, PRPS1, PRR27, PRR5, PRR7, PRRX1, PRSS23, PSAP, PSD4, PSG1, PSG3, PSG4, PSG6, PSG7, PSG8, PSG9, PSMB8, PSMB9, PSMC1, PSMD10,
PSMD11, PSMD2, PSMD3, PSMD7, PSME1, PSME4, PTBP1, PTDSS1, PTER, PTGER2, PTGER4, PTGFR, PTGIR, PTGR2, PTGS1, PTGS2, PTHLH, PTP4A1, PTP4A2, PTPN12, PTPN3, PTPRB, PTPRE, PTPRK, PTS,
PTTG1IP, PUM2, PURA, PUS3, PWWP3A, PXK, PXYLP1, PYCARD, PYGB, PYHIN1, QSER1, QSOX2, QTMAN, RAB10, RAB1A, RAB23, RAB24, RAB29, RAB38, RAB3A, RAB7A, RABAC1, RABL3, RAD23A, RAET1E,
RAET1G, RAET1L, RAI1, RALGPS2, RANBP9, RAP2C, RAPH1, RARS1, RASA1, RBBP9, RBCK1, RBM14, RBM14-RBM4, RBM39, RBM43, RBMS1, RBPJ, RCAN1, REEP5, REXO2, RFLNA, RFLNB, RFX8, RGCC, RGMB,
RGS10, RGS4, RHBDD1, RHOB, RHOBTB2, RHOBTB3, RHOQ, RIC8A, RIMKLB, RIMS1, RIPK4, RMP64, RNASEH1, RNASET2, RND3, RNF121, RNF128, RNF13, RNF130, RNF145, RNF213, RNF215, RNF7, ROBO3, ROR1,
RPAIN, RPGR, RPP30, RPS26, RPS26P11, RPS6KA5, RPTOR, RRAGC, RRAS2, RRN3, RRN3P2, RRP15, RSAD1, RSAD2, RSPH6A, RSRP1, RTF2, RTP4, RUFY3, RUNX2, RUSC1, S100A16, S100G, S1PR3, SAC3D1,
SAMD3, SAMD9L, SAMHD1, SASH1, SAT1, SATB1, SBDS, SCAMP1, SCARF2, SCHIP1, SCUBE2, SDC4, SEC13, SEC14L2, SEC14L4, SEC16A, SEC16B, SEC23B, SEC24C, SEC61A1, SECTM1, SEH1L, SEL1L3, SELENOI, SELENOT,
SELENOV, SEMA3B, SEMA4B, SEMA6D, SEMA7A, SEPTIN6, SERINC2, SERP1, SERPINB2, SERPINB6, SERPINB8, SERPINB9, SERPINF1, SERTAD3, SESTD1, SET, SETBP1, SETSIP, SFPQ, SFXN5, SGCA, SGCD, SGCG, SGF29, SGK1,
SGSM3, SGTB, SH2B3, SH2D4A, SH3BGRL, SH3BGRL2, SH3BP1, SH3BP5L, SH3KBP1, SHC1, SHC3, SHISA5, SHISAL1, SHOX2, SHROOM3, SHTN1, SIAE, SIGIRR, SIK2, SIK3, SIN3B, SIPA1L2, SKI, SLAIN2, SLC15A3,
SLC16A2, SLC16A3, SLC16A4, SLC18B1, SLC19A1, SLC19A3, SLC1A1, SLC20A1, SLC25A17, SLC25A27, SLC25A32, SLC25A36, SLC25A37, SLC26A2, SLC27A3, SLC29A3, SLC33A1, SLC35A5, SLC35C1, SLC35D1, SLC35D4, SLC35E1, SLC35F2, SLC35G1, SLC36A1,
SLC38A12, SLC38A2, SLC39A6, SLC41A2, SLC4A4, SLC50A1, SLC7A11, SLFN5, SLX4, SMAD6, SMAD7, SMAP2, SMARCAD1, SMARCAL1, SMARCC1, SMCHD1, SMIM14, SMNDC1, SMS, SMTN, SNAP47, SNPH, SNRNP27, SNRPB, SNRPD1,
SNTB2, SNX3, SNX6, SOCS2, SORBS2, SORCS2, SOST, SP100, SP110, SPAG9, SPOCD1, SPOPL, SPP1, SPPL3, SPRR1A, SPRR2A, SPRR2B, SPRR2D, SPRR2E, SPRR2F, SPRR2G, SPRY2, SPRY4, SQOR, SRP72,
SRPK1, SRPX, SRRD, SRSF1, SRSF6, SRSF9, SSBP2, SSPN, SSR1, SSRP1, SSU72, SSX2IP, ST3GAL2, ST3GAL4, ST3GAL5, ST6GALNAC5, STAB1, STAC, STARD5, STARD7, STAT5B, STAU1, STC1, STC2, STEAP3,
STIM2, STING1, STK3, STK38L, STK39, STKLD1, STMN3, STOM, STRAP, STX17, STX1A, STX6, STXBP5, STXBP6, STYK1, SULF1, SUPT3H, SURF4, SUSD6, SWT1, SYCE3, SYDE1, SYNCRIP, SYNGR2, SYNJ2BP,
SYNPO2, SYT14, SYTL3, TACC1, TACSTD2, TAF8, TAGLN, TALDO1, TAMALIN, TANGO2, TAOK3, TAP1, TARBP2, TASOR, TAX1BP3, TBC1D20, TBCEL, TBX3, TCAIM, TCEA3, TCEAL3, TCEAL5, TCEANC2, TCF3, TCF7,
TCN2, TCOF1, TDP1, TEDC2, TENT2, TENT4B, TERF2IP, TEX2, TFPT, TGFBI, TGFBR3, TGIF1, TGM2, THAP11, THAP12, THBS1, THBS2, THEMIS2, THOC6, THY1, TIA1, TIMM17A, TIMP3, TIPE3, TJP2,
TKT, TLCD1, TLR3, TM2D2, TM2D3, TM4SF1, TMED9, TMEM106A, TMEM109, TMEM117, TMEM120A, TMEM127, TMEM131L, TMEM138, TMEM140, TMEM147, TMEM150A, TMEM158, TMEM167A, TMEM183A, TMEM183BP, TMEM184B, TMEM200A, TMEM219, TMEM245,
TMEM263, TMEM41A, TMEM50A, TMEM63B, TMEM64, TMEM87A, TMOD2, TMX1, TNFAIP3, TNFRSF11A, TNFRSF11B, TNFRSF14, TNFSF10, TNFSF9, TNIP1, TOE1, TOMM34, TOMM70, TOR1B, TOR2A, TOR4A, TOX, TPD52L2, TPM2, TPRA1,
TRA2A, TRAF3, TRAFD1, TRANK1, TRAPPC2, TRAPPC3, TRAPPC6B, TRIB2, TRIB3, TRIM14, TRIM2, TRIM21, TRIM23, TRIM25, TRIM38, TRIM55, TRIM69, TRIM8, TRIO, TRIOBP, TRMT10A, TRMT10B, TRNP1, TSACC, TSC22D3,
TSHR, TSLIG3A, TTC13, TTC14, TTC3, TTC33, TTC39B, TTL, TTLL3, TUBA1C, TUBA4A, TUBB4B, TUSC1, TXNDC11, TXNDC5, TXNRD1, TYMP, UBA5, UBA7, UBAC2, UBASH3B, UBE2E3, UBE2J2, UBE2S, UBL7,
UBQLN1, UBR2, UBR7, UBXN2A, UBXN8, UFD1, ULBP1, ULBP2, ULBP3, UNC5B, UNC93B1, UPP1, URM1, USF2, USP13, USP22, USP28, USP33, USP39, VAMP5, VAPA, VCL, VDAC1, VEZF1, VGLL3,
VIPAS39, VMP1, VPS4A, VPS53, VTI1B, WARS1, WASF1, WASF3, WASHC3, WBP2, WDR1, WDR18, WDR26, WDR48, WNT2B, WNT5B, WRNIP1, WSB1, WSB2, XAF1, XRN1, XRRA1, YIPF4, YKT6, YME1L1,
YPEL3, ZBTB18, ZBTB2, ZBTB34, ZBTB38, ZBTB40, ZC3H14, ZCWPW2, ZDHHC3, ZEB1, ZFAS1, ZFC3H1, ZFP14, ZFP36L2, ZFP90, ZFP91, ZFPM2, ZFYVE1, ZFYVE28, ZMAT5, ZMPSTE24, ZMYND19, ZNF207, ZNF235, ZNF24,
ZNF274, ZNF32, ZNF365, ZNF436, ZNF512, ZNF569, ZNF607, ZNF638, ZNF691, ZNF703, ZNF780A, ZNF780B, ZNF804A, ZNF878, ZRANB3, ZSCAN18
